Organism: Homo sapiens
Source: Enrichr library LINCS L1000 Chem Pert
Set type: genes differentially expressed after treatment with a drug or compound
Resource: https://clue.io/

Up-regulated or higher (120):
ZKSCAN5 PXMP2 PLSCR2 AKAP13 PLCE1 CEP76 SSTR3 HNRNPA3 SLC3A2 ITCH DICER1 PKLR CCP110 MAP2K2 TAPBPL SPINK2 PPP1R14B BTF3P11 CCND1 ECEL1 EDEM1 ATP1B1 PMEPA1 CYP2E1 WSB2
MARS1 CNOT8 CRTAP PLP1 NR3C1 BMP15 TCP11L1 LMO4 HSPA1L NCR3 KATNA1 HUS1 CLIP1 PPIA RFPL2 PPFIBP2 MT1G ITPR1 TJAP1 DPF2 IL16 PPP2R5D CPD PGGT1B SLC22A1
CEBPZ PRPSAP2 DNMT1 C5 ARHGAP28 FRS3 CLCNKB ZKSCAN4 PRPF18 PRPF4 NUDT21 CNOT3 ZNF362 GRK6 HUNK ADCY9 INF2 RIMS2 PLXDC1 CD4 FBXO24 XK PBX1 IRS4 KDM4A
TCF3 KAZN MSX1 BRD3OS ETS1 NBR1 CDK10 RPL18 CCDC86 RNASEH2A ITGA2B MEIS3P1 HTR3A MTMR7 TM4SF1 ULK2 PPIC RFX1 ZNF10 SLC29A1 MLEC RPAIN WNT7A ASB4 PODXL
HINT1 DBI BEX4 TCEAL4 IFI44L CDH3 PLXNA1 HSPG2 L1CAM PSG3 SRC PGAM1 GAPDH LCK BBS4 LHX1 OR10J1 PTPRJ SLC30A10 TBC1D1

Down-regulated or lower (32):
- ABHD5 (abhydrolase domain containing 5, lysophosphatidic acid acyltransferase)
- ADCK2 (aarF domain containing kinase 2)
- ADM (adrenomedullin)
- APOC4 (apolipoprotein C4)
- ARF5 (ARF GTPase 5)
- ASGR2 (asialoglycoprotein receptor 2)
- ASH1L (ASH1 like histone lysine methyltransferase)
- ASS1 (argininosuccinate synthase 1)
- ATF4 (activating transcription factor 4)
- B3GALT1 (beta-1,3-galactosyltransferase 1)
- BLK (BLK proto-oncogene, Src family tyrosine kinase)
- BRCA2 (BRCA2 DNA repair associated)
- CAPRIN2 (caprin family member 2)
- CDH2 (cadherin 2)
- CIB2 (calcium and integrin binding family member 2)
- CPLANE1 (ciliogenesis and planar polarity effector complex subunit 1)
- CPS1-IT1 (CPS1 intronic transcript 1)
- CYP1A1 (cytochrome P450 family 1 subfamily A member 1)
- DHRS12 (dehydrogenase/reductase 12)
- ERG (ETS transcription factor ERG)
- FMO2 (flavin containing dimethylaniline monoxygenase 2)
- FXR1 (FMR1 autosomal homolog 1)
- GATA3 (GATA binding protein 3)
- HCG4B (HLA complex group 4B)
- HEATR1 (HEAT repeat containing 1)
- HTRA2 (HtrA serine peptidase 2)
- PNLIPRP2 (pancreatic lipase related protein 2 (gene/pseudogene))
- PRKAR1B (protein kinase cAMP-dependent type I regulatory subunit beta)
- RAB27A (RAB27A, member RAS oncogene family)
- SLC25A16 (solute carrier family 25 member 16)
- TRAPPC13 (trafficking protein particle complex subunit 13)
- UTP25 (UTP25 small subunit processome component)

Gene list: CPC006 HCC15 6H-a112550.cdx-11.1
